Organism: Homo sapiens
Source: Enrichr library Disease Perturbations from GEO
Set type: genes differentially expressed in disease samples or models against controls
Resource: http://www.ncbi.nlm.nih.gov/geo/

Up-regulated or higher (303):
OAS2 MPHOSPH6 RRM2 AASS PDZK1IP1 SFT2D2 ABCG4 GPX2 SRGN CDK1 APOL6 ZBED2 PYCARD EPHB2 HAL UPP1 RASGRP1 SPRR2B HS3ST3A1 UBE2M GLUL FCGR3B SAA2 SLC16A6 ZSCAN31
NDRG4 HSPA4L PNP LPL KLK13 DEFB4A KLK10 GMPPB FMO2 CXCL9 IFI27 GDPD3 PRDM1 HSD17B2 IVL HYAL4 KRT6C KYNU UBA6 CYP2C18 RGS1 GK3 SMPD3 ACP3 EHF
ANGPTL4 BCL2A1 ALDH1A3 ETNK1 KCNJ15 TRIM16 CHI3L2 UGT1A8 MRPL12 CEMIP ADAP2 RIT1 GNA15 LYN GALNT6 XIST AREG HERC6 LILRA4 LRP8 LDLR PMEL MCL1 PTGER3 TLE3
TOMM22 CCL20 CDK5R1 VNN1 ARSF KLK6 TRIB2 STEAP4 TRIM22 PLSCR1 SRSF6 PGLYRP4 GBP1 NAMPT EGR1 FABP5 OAS3 IFI16 GNB2 BMAL2 CD8A ATP10B KCNJ18 PMAIP1 NRBF2
EREG ABCA12 SPRR1A LAMP3 UGGT1 HTR3A MINPP1 EPHA4 GLTP IFI44 XAF1 KRT6A CDH3 TCN1 SQLE IRF1 CALML5 GPR183 PRSS53 RTP4 EPN3 IFIT1 PLBD1 PPP4C CKS2
TNFRSF12A OASL GM2A UBFD1 SERPINB13 TNFRSF21 IL4R TRBC1 CALML3 RAB31 UGT1A10 S100A12 TWF1 DLGAP5 RAB27B FOSL1 UBE2H YOD1 FLVCR2 PRSS1 ATP12A LCN2 TMPRSS4 STAT3 BST2
SAMD9 SPTLC2 CD14 TMPRSS11D TYMP EIF2S3 IFI6 S100A9 TPBG HPSE UGCG KCTD20 TYRP1 EIF4EBP1 LYZ NMI MYC CNNM4 CARHSP1 IGHG1 CXCL1 KRT16 HSPA6 INA GBA1
CXCL10 NAA15 PLAT CTSC NOD2 RGS20 CH25H REL PI3 PARP8 CD36 HMOX1 DOCK2 IFIT3 APOL1 RSAD2 CXCR4 CD24 LTF DIO2 NETO2 SLC16A10 ALOX12B IL36RN RIGI
SCO2 SLC6A14 KRT6B DSC2 AKR1B10 ZNF770 MPZL2 CLEC7A SLC7A11 SPRR2C RHCG SLC5A1 ADAMDEC1 MYO5A CXCL8 CRABP2 PSMB10 TGM3 FOXE1 MX1 F12 TRIM10 CSN1S1 AMMECR1 DSG3
CHAC1 UGT1A4 RPRD1A SCYL2 KIF20A SLC7A5 CCNE1 SULT1E1 ACP5 PUDP IRF9 FUT3 IFI44L SERPINB4 TRIM14 ISG15 EPHA2 UBE2L6 WNT5A GBA1LP MMP12 EGFL6 S100A8 LEP DNASE1L3
PRSS3 STAT1 CXCR2 IL36G C21orf91 OAS1 MMP9 SPRR1B CCL19 MYO1E MICALL1 MFHAS1 VNN3P GZMB COMP HELLS CNN3 SETP4 OSMR S100A7 APOBEC3A FGD6 RBP4 IRF7 SERPINB3
SERPINA3 GGH ISG20 SAMSN1 SOWAHC PSENEN CXCL13 TIGAR TREX2 ZWILCH SIRAL2 SERPINA1 UBD ZC3H12A LRRC20 TTC39A CCL2 STIMATE STAT2 CHRNA9 SHROOM2 MMP1 SOD2 TGM1 FCGR3A
RAB27A ARG1 GZMA

Down-regulated or lower (297):
ZNF606, SLC18A2, SCGB1D2, TTC38, ACOX2, RETREG1, HSD11B1, TLE2, TENM4, SEMA3E, CYP4F8, GALNT12, GAL, WIF1, AGFG2, PPOX, FADS2, ACSF2, TPPP3, SCGB2A1, ENPP4, ZNF423, LYRM9, RERGL, ZNF204P,
TMEM255A, MUC7, GPRASP1, PIK3C2G, TNNT1, AMY2B, JADE1, IL1R2, GPRC5A, CREB3L1, IL20RA, SLC29A1, KDM5D, COL21A1, RPH3AL, ARHGEF10, C2CD2, EPHX2, ESRRG, PRSS16, ADAM22, PIEZO2, TF, ACOT2, MAP1A,
GDPD2, FOXC1, GATA6, MICU1, ARHGEF26, EPCAM, CA6, ZMYM3, AQP9, DDAH1, FXYD6, ROPN1B, PIP5K1C, LAMB4, SGCG, PHLPP1, GSTM5, PECR, PTPN21, ACSM3, FRMD4A, YBX2, ADGRL3, SOAT1, ZNF248,
ALOX15B, ADCY2, ZNF415, TJP3, ASB1, ANKRD36B, CRY2, WDR19, LAMC3, MICAL3, MMP7, FAR2, S100B, BCAR3, MYO5C, GAL3ST4, ADRB2, KLK1, EMX2, C2orf68, PRODH, CORO2B, GSTA3, PDZK1, FRZB,
COBL, WFS1, NANOG, EN1, PLCB4, JADE2, MMRN1, TNFRSF25, PRR5-ARHGAP8, SYNC, ZNF14, CDH19, EPB41L4B, TNNI2, KRT19, TMEM97, CCL15-CCL14, RCAN2, ABAT, MYRIP, GABRP, ZFTA, TERF2, CRISP3, GPD1L,
SAPCD1, MSMB, C7, JAG2, ZNF177, PNMA8A, CYP2J2, NCAM1, ATP6V0A4, ACSBG1, CNGA1, PDZRN4, SLC2A10, HSPA12A, CRAT, KCTD7, F3, TMPRSS11E, FADS1, RAI2, MYOC, APOD, FXYD1, LOC157562, TNNT2,
SPTAN1, CDC42BPB, L1CAM, PAIP2B, CEACAM6, YIPF3, LIN7B, TSPAN8, ACTMAP, COPG2IT1, GRB14, PHYHIP, SLC46A3, AGPAT1, NEDD4L, BHLHE41, SOBP, SLC27A2, AQP5, CUX2, PCTP, PRKCB, MLXIP, NCALD, DDX3Y,
LSP1, LINC00342, FAM234B, CMAHP, SF3A2, MATCAP2, RPS4Y1, SCAMP4, RELN, PIP, GSPT2, EFNA5, SLC47A1, KCNN4, BPY2, PPARGC1A, WDR6, NR1H3, FA2H, DSG2, INSIG1, CCL27, CD34, PLLP, ENTREP1,
PELI2, CAMK2N1, RYR1, GATA3, JAM3, RAI14, FHOD3, HOXC10, ALDH1A2, SEMA3G, LMOD1, FBP1, BEAN1, HBA1, NPTX1, ZDHHC11, KCNK5, HMGCS2, ELAPOR1, NACC2, PRR15L, PADI2, PCP4, NRN1, LRP4,
ABLIM3, AGTR1, MMP28, STUM, LOC100507397, DGCR8, HLA-DQB2, NPTX2, LYVE1, HARS2, TSPYL5, MUC1, SLC12A2, SERHL2, GLDC, KRT38, HPGDS, ENO2, AGR2, NYNRIN, MMP27, SYNM, TPPP, CDHR1, KRTAP5-8,
COQ8A, KCNMB1, FCGBP, NR3C2, HSD11B2, STAR, HAO2, ELANE, BTC, KRT18, ANG, CHPT1, COCH, LOC100287515, EIF1AY, ZSCAN18, ALCAM, H2BC21, FAM117A, NOTCH3, CLDN8, NAP1L3, CHP2, C1orf21, MCOLN3,
TRAPPC6A, PAMR1, PEG3, ATP2A3, ARHGEF28, ACACB, UCHL1, CYP4B1, BST1, GTF2H2B, SLC14A1, LARP6, SCGB2A2, FABP7, CD1A, MAL, DMTN, OGN, BMP2, ABHD6, RPL23AP32, IL37

Set: psoriasis DOID-8893 human GSE52471 sample 690
Study: GSE52471
